# CPC011 VCAP 6H-itraconazole-10.0

Organism: Homo sapiens
Source: Enrichr library LINCS L1000 Chem Pert
Set type: genes differentially expressed after treatment with a drug or compound
Resource: https://clue.io/

Up-regulated or higher (22):
- AGK (acylglycerol kinase)
- AMDHD2 (amidohydrolase domain containing 2)
- ATP11B (ATPase phospholipid transporting 11B (putative))
- BMP7 (bone morphogenetic protein 7)
- CAPN10 (calpain 10)
- CUL9 (cullin 9)
- DNAJB4 (DnaJ heat shock protein family (Hsp40) member B4)
- DNAJC4 (DnaJ heat shock protein family (Hsp40) member C4)
- DSG2 (desmoglein 2)
- IDS (iduronate 2-sulfatase)
- ITIH4 (inter-alpha-trypsin inhibitor heavy chain 4)
- LINC03124 (long independently transcribed non-coding RNA 3124)
- LZTS1 (leucine zipper tumor suppressor 1)
- MTCL1 (microtubule crosslinking factor 1)
- NAXD (NAD(P)HX dehydratase)
- NPRL3 (NPR3 like, GATOR1 complex subunit)
- OR10J1 (olfactory receptor family 10 subfamily J member 1)
- RAB11B (RAB11B, member RAS oncogene family)
- RRN3 (RNA polymerase I transcription factor RRN3)
- SOS2 (SOS Ras/Rho guanine nucleotide exchange factor 2)
- TRAPPC6A (trafficking protein particle complex subunit 6A)
- ZNF91 (zinc finger protein 91)

Down-regulated or lower (29):
AASS, ADRA1A, ADSL, AKT1, AOAH, ARHGAP28, BAIAP3, BMP7, CDKN2D, DCAF8, DUSP3, ESR1, GFPT1, HEMK1, HHLA1, INPP5B, ITPKC, KRT84, MAP2K2, MEIS3P1, MTMR7, NALF2, NBR1, NCR3, PLCB3,
SMNDC1, WASHC3, ZNF783, ZNHIT2
